Organism: Homo sapiens
Source: PTMsigDB
Category: sites that change under a drug in P100 assays

Proteins with sites that go up (109):
- RSL1D1 (ribosomal L1 domain containing 1): S361 up
- PRIMPOL (primase and DNA directed polymerase): S255 up
- ZNF592 (zinc finger protein 592): S1089 up; S322 up
- EIF4ENIF1 (eukaryotic translation initiation factor 4E nuclear import factor 1): S587 up
- RBM27 (RNA binding motif protein 27): S120 up
- EIF3F (eukaryotic translation initiation factor 3 subunit F): S258 up
- PPP1R15A (protein phosphatase 1 regulatory subunit 15A): S143 up
- DYNC1LI1 (dynein cytoplasmic 1 light intermediate chain 1): S510 up; S516 up
- ZNF41 (zinc finger protein 41): T420 up
- BBX (BBX high mobility group box domain containing): S243 up
- TLE1 (TLE family member 1, transcriptional corepressor): S286 up
- MICAL3 (microtubule associated monooxygenase, calponin and LIM domain containing 3): S1310 up
- ZNF543 (zinc finger protein 543): T418 up
- TP53BP1 (tumor protein p53 binding protein 1): S1094 up
- RBM26 (RNA binding motif protein 26): S127 up
- FXR2 (FMR1 autosomal homolog 2): T411 up
- CLIP1 (CAP-Gly domain containing linker protein 1): S204 up
- PGM2 (phosphoglucomutase 2): S165 up
- LMNB1 (lamin B1): S391 up
- ZNF391 (zinc finger protein 391): T188 up
- PRP4K (pre-mRNA processing factor kinase PRP4K): S277 up; Y849 up
- SEPTIN9 (septin 9): S85 up
- CARMIL2 (capping protein regulator and myosin 1 linker 2): S1381 up
- ZC3H18 (zinc finger CCCH-type containing 18): S868 up
- WAC (WW domain containing adaptor with coiled-coil): S64 up
- UBAP2L (ubiquitin associated protein 2 like): S609 up
- RBM15 (RNA binding motif protein 15): S674 up
- RBM20 (RNA binding motif protein 20): S679 up
- ZNF132 (zinc finger protein 132): T538 up
- ZNF568 (zinc finger protein 568): T469 up
- MKI67 (marker of proliferation Ki-67): S1636 up; T1540 up
- UBTF (upstream binding transcription factor): S389 up
- WRNIP1 (WRN helicase interacting protein 1): S65 up
- FLNB (filamin B): S983 up
- HNRNPA2B1 (heterogeneous nuclear ribonucleoprotein A2/B1): S225 up
- MAP7D1 (MAP7 domain containing 1): S399 up
- CD2AP (CD2 associated protein): S510 up
- PIKFYVE (phosphoinositide kinase, FYVE-type zinc finger containing): S1754 up
- MYO18B (myosin XVIIIB): S2495 up
- IER3 (immediate early response 3): S31 up
- MTFR1 (mitochondrial fission regulator 1): S290 up
- ANLN (anillin, actin binding protein): T364 up
- MAP4 (microtubule associated protein 4): S825 up
- GEMIN7 (gem nuclear organelle associated protein 7): T3 up
- TOP2B (DNA topoisomerase II beta): S1522 up; S1524 up; S1581 up
- SAFB2 (scaffold attachment factor B2): S444 up
- CKAP4 (cytoskeleton associated protein 4): S17 up
- BAZ1A (bromodomain adjacent to zinc finger domain 1A): S1320 up
- PLEC (plectin): S21 up
- CUL4B (cullin 4B): S193 up
- HERC1 (HECT and RLD domain containing E3 ubiquitin protein ligase family member 1): S1521 up
- MARK3 (microtubule affinity regulating kinase 3): S400 up
- HNRNPU (heterogeneous nuclear ribonucleoprotein U): S4 up
- ZNF24 (zinc finger protein 24): S274 up; T330 up
- WASL (WASP like actin nucleation promoting factor): S430 up
- ITGB4 (integrin subunit beta 4): S1474 up
- DSN1 (DSN1 component of MIS12 kinetochore complex): S58 up
- BUB1 (BUB1 mitotic checkpoint serine/threonine kinase): S459 up
- DIP2B (DIP2 acetate--CoA ligase B (putative)): T71 up
- PTGES3 (prostaglandin E synthase 3): S113 up
- USP24 (ubiquitin specific peptidase 24): S1299 up
- NOC2L (NOC2 like nucleolar associated transcriptional repressor): S56 up
- PPP1R35 (protein phosphatase 1 regulatory subunit 35): S52 up
- ABCC1 (ATP binding cassette subfamily C member 1 (ABCC1 blood group)): S930 up
- DYNC1LI2 (dynein cytoplasmic 1 light intermediate chain 2): S383 up
- PCM1 (pericentriolar material 1): S93 up
- SMARCA5 (SNF2 related chromatin remodeling ATPase 5): S116 up
- NUMA1 (nuclear mitotic apparatus protein 1): S1225 up
- SPTBN1 (spectrin beta, non-erythrocytic 1): S2102 up
- ZNF527 (zinc finger protein 527): T549 up
- JPT2 (Jupiter microtubule associated homolog 2): S173 up
- TRIM33 (tripartite motif containing 33): S862 up
- AMPD2 (adenosine monophosphate deaminase 2): S168 up
- GIGYF2 (GRB10 interacting GYF protein 2): S30 up
- BUB1B (BUB1 mitotic checkpoint serine/threonine kinase B): S543 up
- ZNF599 (zinc finger protein 599): T446 up
- PPIG (peptidylprolyl isomerase G): S687 up
- PPFIBP1 (PPFIB scaffold protein 1): S37 up
- DSTN (destrin, actin depolymerizing factor): S3 up
- ZKSCAN1 (zinc finger with KRAB and SCAN domains 1): T400 up
- RANBP2 (RAN binding protein 2): S781 up
- DNTTIP2 (deoxynucleotidyltransferase terminal interacting protein 2): S381 up
- VIM (vimentin): S420 up
- KLC4 (kinesin light chain 4): S554 up
- CWC22 (CWC22 spliceosome associated protein): S829 up
- AFDN (afadin, adherens junction formation factor): S1107 up
- PDS5B (PDS5 cohesin associated factor B): S1383 up
- SIPA1 (signal-induced proliferation-associated 1): S67 up
- SSH1 (slingshot protein phosphatase 1): S937 up
- ZNF605 (zinc finger protein 605): T528 up
- RIC1 (RIC1 partner of RAB6A GEF complex): S1037 up
- LRRC41 (leucine rich repeat containing 41): T327 up
- DGCR8 (DGCR8 microprocessor complex subunit): S95 up
- PHLDB1 (pleckstrin homology like domain family B member 1): S563 up
- IGF2R (insulin like growth factor 2 receptor): S2409 up
- SLC4A1AP (solute carrier family 4 member 1 adaptor protein): S82 up
- GTF2F1 (general transcription factor IIF subunit 1): S433 up
- SREK1IP1 (SREK1 interacting protein 1): T146 up
- MEIS1 (Meis homeobox 1): S196 up
- EIF4G1 (eukaryotic translation initiation factor 4 gamma 1): S1145 up
- ZFP1 (ZFP1 zinc finger protein): T375 up
- ZNF594 (zinc finger protein 594): T647 up
- MAP1S (microtubule associated protein 1S): S731 up
- TNS1 (tensin 1): T775 up
- DPYSL3 (dihydropyrimidinase like 3): T509 up
- MCM7 (minichromosome maintenance complex component 7): S365 up
- ZNF814 (zinc finger protein 814): T767 up
- ZNF510 (zinc finger protein 510): T483 up
- RPS8 (ribosomal protein S8): T130 up

Proteins with sites that go down (66):
- AAGAB (alpha and gamma adaptin binding protein): S310 down; S311 down
- ACIN1 (apoptotic chromatin condensation inducer 1): S216 down
- ACSS2 (acyl-CoA synthetase short chain family member 2): S30 down
- AHSG (alpha 2-HS glycoprotein): S138 down
- AKAP11 (A-kinase anchoring protein 11): S1619 down
- BACH1 (BTB domain and CNC homolog 1): S445 down
- BNIP2 (BCL2 interacting protein 2): S114 down
- BUB3 (BUB3 mitotic checkpoint protein): S325 down
- CAAP1 (caspase activity and apoptosis inhibitor 1): S312 down
- CASC3 (CASC3 exon junction complex subunit): S148 down
- CDC42EP2 (CDC42 effector protein 2): S109 down
- CDC42EP4 (CDC42 effector protein 4): S292 down
- CFL1 (cofilin 1): S3 down
- COIL (coilin): T303 down
- DTL (denticleless E3 ubiquitin protein ligase adapter): T429 down
- EEF2 (eukaryotic translation elongation factor 2): S279 down; T57 down
- EIF5B (eukaryotic translation initiation factor 5B): S113 down
- FOXK1 (forkhead box K1): S101 down
- HOMEZ (homeobox and leucine zipper encoding): T451 down
- INCENP (inner centromere protein): S275 down
- INPP5F (inositol polyphosphate-5-phosphatase F): S942 down
- JCAD (junctional cadherin 5 associated): S885 down
- KIAA1671 (KIAA1671): S1760 down
- KLC1 (kinesin light chain 1): S561 down
- LARP1 (La ribonucleoprotein 1, translational regulator): S521 down
- LCP1 (lymphocyte cytosolic protein 1): S5 down
- LIN9 (lin-9 DREAM MuvB core complex component): T39 down
- LRRFIP1 (LRR binding FLII interacting protein 1): S120 down
- MAPKAPK5 (MAPK activated protein kinase 5): T368 down
- MYC (MYC proto-oncogene, bHLH transcription factor): S293 down
- MYH9 (myosin heavy chain 9): S1943 down
- MYOF (myoferlin): S1915 down
- NCAPH2 (non-SMC condensin II complex subunit H2): S284 down
- NCBP1 (nuclear cap binding protein subunit 1): S22 down
- NCOA7 (nuclear receptor coactivator 7): T358 down
- NEK4 (NIMA related kinase 4): S661 down
- NELFE (negative elongation factor complex member E): S115 down
- NRDC (nardilysin convertase): S94 down
- NUMBL (NUMB like endocytic adaptor protein): S224 down
- NUP153 (nucleoporin 153): T699 down
- OSBPL5 (oxysterol binding protein like 5): S82 down
- PARD3 (par-3 family cell polarity regulator): S174 down
- PARN (poly(A)-specific ribonuclease): S163 down
- PDCD5 (programmed cell death 5): S119 down
- PGM1 (phosphoglucomutase 1): S117 down
- PKP3 (plakophilin 3): S314 down
- POLR2A (RNA polymerase II subunit A): S1864 down
- PROB1 (proline rich basic protein 1): S855 down
- RBL1 (RB transcriptional corepressor like 1): T340 down
- RBM14 (RNA binding motif protein 14): S627 down
- RIPK2 (receptor interacting serine/threonine kinase 2): S393 down
- RNF113A (ring finger protein 113A): S6 down
- RPL30 (ribosomal protein L30): S10 down
- SACK1G (scaffolding CK1 anchoring protein G): S4 down
- SF3B2 (splicing factor 3b subunit 2): S309 down
- SORT1 (sortilin 1): S825 down
- SRSF11 (serine and arginine rich splicing factor 11): S483 down
- STK10 (serine/threonine kinase 10): T952 down
- STMN1 (stathmin 1): S25 down
- SYNRG (synergin gamma): T1100 down
- TNIP1 (TNFAIP3 interacting protein 1): S442 down
- TPR (translocated promoter region, nuclear basket protein): S2155 down
- TRA2B (transformer 2 beta homolog): T201 down
- UGDH (UDP-glucose 6-dehydrogenase): S476 down
- ZFC3H1 (zinc finger C3H1-type containing): S949 down
- ZNRF1 (zinc and ring finger 1): S123 down

Proteins with sites that go both ways (9):
- NPM1 (nucleophosmin 1): S4 up; S88 down; S139 up
- HUWE1 (HECT, UBA and WWE domain containing E3 ubiquitin protein ligase 1): S1084 up; S3127 down
- MAP1B (microtubule associated protein 1B): T1949 up; S2211 down
- AHNAK (AHNAK nucleoprotein): S559 up; S93 down; S135 down; S3220 up
- BCLAF1 (BCL2 associated transcription factor 1): S268 up; S496 down
- MARCKSL1 (MARCKS like 1): S36 up; T148 down
- SRRM2 (serine/arginine repetitive matrix 2): S876 down; S1188 up; S908 down; T903 down
- SRRM1 (serine and arginine repetitive matrix 1): S450 up; S874 down
- HSPB1 (heat shock protein family B (small) member 1): S82 up; S78 down

Signature: IBRUTINIB
